# CPC001 VCAP 6H-wr 216174-10.0

Organism: Homo sapiens
Source: Enrichr library LINCS L1000 Chem Pert
Set type: genes differentially expressed after treatment with a drug or compound
Resource: https://clue.io/

Up-regulated or higher (49):
ALDOB, AMT, AMZ2, ANKRD12, ANKRD36BP2, APEH, ATP2B2, BNC2, BRAP, BSPRY, CD81, CDHR1, CLN3, DBH, DDX4, DERA, DICER1, EP300, ERGIC3, ERLIN1, FH, FN1, HSP90B1, HSPH1, IL17RC,
ITGA5, JPT2, KLHL21, LMX1B, LOXL1, LYRM1, MELK, MYLK, NAXD, NEU2, NFX1, NOC2L, NOTCH1, NREP, PLP1, PLS3, PTK2B, RAB27A, RFPL2, RPAP1, SYNGR3, TFDP1, TMEM258, ZNF586

Down-regulated or lower (22):
ABCE1, ADAMTS7, APOC4, ASAP3, ASPH, B4GALT7, BRD3OS, CALU, CBFA2T2, CDC42BPA, CTSE, FGA, GABBR1, IDH3A, IMPDH1, JMJD6, KIR3DL1, KLK13, P2RY14, P2RY2, RBCK1, ZNF862
